# CPC012 A549 6H-BRD-K58972465-10.0

Organism: Homo sapiens
Source: Enrichr library LINCS L1000 Chem Pert
Set type: genes differentially expressed after treatment with a drug or compound
Resource: https://clue.io/

Up-regulated or higher (74):
ABCA4, ACBD3, ACKR1, ACVR1, AKT1, AP3D1, AP3S2, APC2, APOOL, ARHGAP19, ARHGAP22, ARSL, ATN1, ATP6V0C, BIRC2, BRAP, BTD, C2orf72, CACTIN, CAPN10, CAPRIN1, CCND2, CD300A, CDC42EP1, CEP76,
CERS4, COCH, COLGALT2, CPD, EHMT1, EIF3M, ERAL1, FKBP1A, FLJ42627, GADD45B, GHR, GRB7, GRN, GTF2H3, GTPBP1, GYPA, HS3ST3A1, HTR3A, IFT122, IL16, ITGA2B, JMJD7, KAT7, KHDRBS3, KIR2DS5,
NKAPD1, NOS3, NPBWR2, NR2F6, NRG1, PKIG, PLCE1, PPP1R14B, PPP1R17, PRY, PSMB8, RAE1, REX1BD, RNASET2, RNF167, RNF34, RPP38, SIRT3, STIMATE, TANK, TCP11L1, TLCD3A, ZC3H7B, ZNF83

Down-regulated or lower (25):
ANKRD12, CDH4, AGL, ARL2BP, PTPN22, ETHE1, SH3BP5, CLINT1, CD81, EP300, IFNA2, SPEN, NFKBIE, TCF12, RASA1, CLN3, EPHA3, CDC14B, ARFRP1, PEA15, ATP2B1, HEMK1, BAHCC1, ATXN1, PHKB
